# OF-28-PH15_1uM

Organism: Homo sapiens
Source: Harmonizome dataset NIBR DRUG-seq U2OS MoA Box Gene Expression Profiles
Set type: drug perturbation
Association: gene-drug perturbation associations by differential expression of gene following drug perturbation
Measurement: gene expression by RNA-seq

Dose=1uM, 4-(3-tert-Butylamino-2-hydroxypropoxy)benzimidazol-2-one, beta3-Adrenoceptor Agonists targeting ADRB3 (Novartis, 2687)

Increased expression (1):
RPS9

Link: https://pubchem.ncbi.nlm.nih.gov/compound/2687
